CPC006 JHUEM2 6H-ku 0060648 trihydrochloride-10.0
Homo sapiens, Enrichr library LINCS L1000 Chem Pert

Set type: genes differentially expressed after treatment with a drug or compound
Resource: https://clue.io/

Up-regulated or higher (90):
CCDC91, ITSN2, PTPN22, IDUA, HTR3A, BMP15, PRCP, CASP6, CNMD, NR4A3, FERMT2, CCL4, PTGES, HOMER3, IFNW1, MVP, OGFRL1, BAX, PAGR1, ITIH4, CCKBR, OAZ2, IL22RA1, NOS2, AQP4,
RGS10, DYRK2, CTBP2, NPM1, BAIAP2, GINS3, LEPR, DTX2, LMX1B, ZNF821, EI24, COBL, ZNF83, H2BC8, ITPR1, HNRNPA3, DR1, KIAA0509, CCND2, OXA1L, KIF22, DNAJC6, UCP3, MEAK7, NFIB,
TCF12, PTGDR, CAPN10, CDC14A, PPFIBP2, JUN, KMO, ST8SIA3, C11orf71, C2CD5, INPP5D, SEC63, SKP1, BTF3P11, SHTN1, RASGRP2, NRXN2, ALDH2, HSPG2, TM9SF1, APOA1, HTR2C, GZMH, RASA1, PPIA,
DECR2, HUS1, B9D2, NAV2, PKP3, TCF20, ZNF862, DUSP14, NTRK2, COPS8, LILRB3, ADH5, KIF18B, WWC2, ZKSCAN5

Down-regulated or lower (94):
ADAMTS2, ADRA1A, AKAP10, ALDH3B1, ALDH9A1, ALDOA, AP1M2, AQP9, ARID4B, ASPN, ATG9A, ATP2A3, ATP2B2, ATP6V1C1, ATP6V1D, ATXN7L1, BCR, BSPRY, BZW1, C2, CAPZB, CASP3, CCHCR1, CCL5, CCNC,
CCND3, CDK16, CENPC, CILP, CLEC1B, CLOCK, COPB2, CORO1A, CR2, CREB3L1, CYP1A1, DCAF8, DDT, DEPDC5, DNAI2, DPP6, EED, EHD1, EHMT1, EML3, EPS8L2, FAM13A, FBXO9, FOXO1, FPGT,
FUBP1, GAA, GABRR2, GAPDH, GATA3, GDI2, GFI1B, GRN, HEBP1, HLA-DMA, HLF, HLTF, HNRNPH2, HOOK1, HRC, HRH3, IFNA2, IKBKE, KIT, LINC01565, LPGAT1, MYL9, NCK2, NPEPL1, NUSAP1,
PFKL, PKLR, PRR15L, PTK2B, RB1, REEP4, RFX5, RPA1, RREB1, SATB1, SESN1, TCERG1, TGM1, TGM2, TIMM9, TMEM258, TSEN2, WSB2, ZNF586
